LJP006 SKBR3 24H-afatinib-3.33
Homo sapiens, Enrichr library LINCS L1000 Chem Pert

Set type: genes differentially expressed after treatment with a drug or compound
Resource: https://clue.io/

Up-regulated or higher (80):
RARRES2, PSPH, PRSS8, CITED2, CD55, IGL, RTN2, IGLJ3, GPNMB, DDIT4, TBC1D9, DCN, SLC38A1, CXCL13, TXNIP, EDN3, C1R, SERPING1, TST, PHGDH, PPM1A, NUPR1, TPD52L1, SLC15A2, COLEC12,
PLEKHB1, SELENBP1, ROBO1, TPBG, OBSL1, SGCB, H2BC12L, DEPTOR, WIF1, MXI1, OLFML3, SECISBP2L, IGHM, PLCB4, C1RL, RNF43, LAMP2, DKK3, GLUL, AKR1C3, RRAGD, FBLN1, EMX2, WDR45, MVP,
ESR1, IGHD, RAB9A, H2AC6, SATB2, KAT6B, CRISP3, MINDY1, SAT1, ABCA8, IFITM1, TPP1, MME, LGALS3BP, SELENOP, XBP1, YPEL5, H2BC12, MAN2A1, AKR1C1, TRIM38, SERPINF1, H2BC5, IDO1, KRT19,
GSN, CAMK2N1, SCGB2A1, RAB11FIP2, QPRT

Down-regulated or lower (54):
- MELK (maternal embryonic leucine zipper kinase)
- FGFR3 (fibroblast growth factor receptor 3)
- AKR1B10 (aldo-keto reductase family 1 member B10)
- SPRR1A (small proline rich protein 1A)
- KRT6A (keratin 6A)
- PLK1 (polo like kinase 1)
- CRIP1 (cysteine rich protein 1)
- FABP5 (fatty acid binding protein 5)
- TUBB2A (tubulin beta 2A class IIa)
- SRSF6 (serine and arginine rich splicing factor 6)
- KRT17 (keratin 17)
- JAG1 (jagged canonical Notch ligand 1)
- PRSS2 (serine protease 2)
- RRM2 (ribonucleotide reductase regulatory subunit M2)
- MYBL1 (MYB proto-oncogene like 1)
- CCNA2 (cyclin A2)
- GPX3 (glutathione peroxidase 3)
- CCND1 (cyclin D1)
- DCK (deoxycytidine kinase)
- DDX39A (DExD-box helicase 39A)
- IL1RN (interleukin 1 receptor antagonist)
- MSMO1 (methylsterol monooxygenase 1)
- MYBL2 (MYB proto-oncogene like 2)
- S100A2 (S100 calcium binding protein A2)
- TM4SF1 (transmembrane 4 L six family member 1)
- KRT15 (keratin 15)
- F3 (coagulation factor III, tissue factor)
- GAL (galanin and GMAP prepropeptide)
- KRT5 (keratin 5)
- CDKN3 (cyclin dependent kinase inhibitor 3)
- PDLIM1 (PDZ and LIM domain 1)
- LPL (lipoprotein lipase)
- PBK (PDZ binding kinase)
- S100A7 (S100 calcium binding protein A7)
- HMGCS1 (3-hydroxy-3-methylglutaryl-CoA synthase 1)
- SFN (stratifin)
- KRT14 (keratin 14)
- FN1 (fibronectin 1)
- PI3 (peptidase inhibitor 3)
- CCL2 (C-C motif chemokine ligand 2)
- CDC20 (cell division cycle 20)
- EMP1 (epithelial membrane protein 1)
- SPRR1B (small proline rich protein 1B)
- CDK1 (cyclin dependent kinase 1)
- KRT81 (keratin 81)
- DDX3Y (DEAD-box helicase 3 Y-linked)
- MMD (monocyte to macrophage differentiation associated)
- KRT6B (keratin 6B)
- KRT16 (keratin 16)
- H4C3 (H4 clustered histone 3)
- TMEM97 (transmembrane protein 97)
- KLK10 (kallikrein related peptidase 10)
- ABCE1 (ATP binding cassette subfamily E member 1)
- CDC25A (cell division cycle 25A)
